# Rag1 (DataSet_11_230)

Organism: Mus musculus
Source: KnockTF
Method: differential expression after knockdown or knockout of a transcription factor or cofactor; direction is not given

Most changed genes, in the source's order (500):
Slc4a1, Slc38a5, Alas2, Hbb-b1, Gypa, Hba-a1, Kel, Mylpf, Serpina3n, H19, Ctse, Snca, Col9a2, Slc6a9, Ptn, Zfpm1, Alad, Panx3, Lox, Rrad, Gfi1b, Nfe2, Pcolce, Alg1, Klf1,
Itga7, Lgmn, Fcho1, Rps2, Actg2, Ifitm5, Mustn1, Gabarap, Sqstm1, Capn6, Igf2bp2, Sln, Dnajc5, Fstl1, Pdlim3, Zcchc9, Col2a1, Dedd2, 1810055G02Rik, Psat1, Tap2, Cdk5r1, Snrpd1, Tmed10, Gpx7,
Col12a1, Cacng1, Slc39a11, Tfrc, Rps7, Cldn9, Clu, Psma7, C1qtnf3, Cpz, Osmr, Or4l15, Plp2, Gp5, C1qb, Mrpl11, Anxa6, Chic2, Fez1, Cyb561, Fkbp14, Kcnk1, Exosc1, Pspc1, Mapk14,
Fdps, Ppia, Rad23b, Timm8b, Epor, Npm1, Mest, Rps6, Trp53, Psma4, Man2a1, Mrgprg, Pdk4, Spon2, Capns1, Farp1, Eno1, Olfml3, Mrpl9, Emp2, Lum, Treml1, Fkbp10, Gtpbp4, Usp19,
Metrn, Pja1, Tdpoz2, Sec24c, Il18bp, Usp22, Ddb1, Rpl27, Eif2b2, Noazfp, Scamp4, Commd10, Fem1b, Lmnb2, Snrpd2, Crtap, Myo7a, Scx, Dgat2, Oscar, Slc1a4, Col6a2, Ankrd23, Slc2a13, Mmp2,
Sav1, Ppp1ca, Kars1, Psmc1, Stk40, Lgals1, Aqp9, Saa3, Impdh2, Vim, Col1a1, Chrna1, Mid1ip1, Arhgdig, Spg21, Chrng, Slc22a7, Srm, Dynll1, Dnajc15, Col4a2, Aldh18a1, Fbxo31, Vkorc1, Fbxo32,
Ctsh, Fkbp5, Ttc1, Incenp, Gltp, Retnla, Abcg4, Slc39a6, S100a1, Myf6, Ssr2, Il13ra1, Angptl4, Creld2, Rpl24, Ints5, Aldh3a2, Meox1, Rars1, Rhou, Cpxm1, Copz2, Ankrd1, Abtb1, Csrp2,
Rps17, Enc1, Atf5, Vpreb1a, B4galt1, Eif2b5, Snrpg, Prdx4, Ap2a2, Sparc, Rab33b, Ndufc2, Lrrk1, Ptpn21, Ubb, Tspan32, Usp28, Zfp715, Vgll4, Nek8, Spart, Cops5, Cxcl1, Ankrd10, Dctn6,
Akap8l, Ugcg, Bmper, Spp1, Thoc1, Ltbr, Rps4x, Plekhb2, Ap2a1, Or11h23, Tpm4, Sec61a1, Tnn, Fndc3b, Enpp4, Nup210, Rplp1, Zbtb2, Rpl31, Nid2, Mrc1, Thop1, Rab15, Slc30a5, Pik3c3,
Eef1a1, Eif4ebp2, Cnga1, Cops6, Cdkn1a, Oxct1, Ik, Cdc42ep1, Adcy2, Slc35e3, Tpm1, Phlda1, Clptm1, Rbms3, Cpt1b, Pbk, G3bp2, Ca3, Zfp292, Kcnn4, Fbxo4, Trim10, Sgcb, Cog6, Maged2,
Myh2, C1qa, Tgfb3, Uap1, Usp16, Hmgn1, Fh1, Hsd11b1, Tspo, Cct6a, Tlk2, Hsbp1, Tm9sf4, Tlcd1, Strap, Lrrn1, Ebp, Gnb1, Cox7a2l, Pi16, Pycr3, Ahsa1, Pold4, Capn7, Prdx3,
Cryl1, Rpl36al, Yeats2, Tmsb10, Relb, Ddx1, Ndufb10, Ubl5, Ddx52, Apoe, Gstp2, Prkcq, Ddx18, 2310022A10Rik, Or52n4b, Tlr2, Col4a1, Smpd3, Mtpn, Pex11b, Rps27l, Ugp2, Dapk3, Slc25a5, Vps18,
Bag5, Ifitm2, Igf2r, Tspan7, Cyp4f13, Ddah1, Ca13, Mmp9, Ovol2, Immp2l, Actn3, Rasip1, Lrrc59, Tmem38b, Mix23, Serinc1, Lmna, Tfg, Mrps16, Cct3, Pias4, Kdelr2, Rab39b, Foxo1, Hspa1a,
Fzd7, Tnfrsf12a, Fads3, Smarcd2, Myl4, Wasl, Tfdp1, Galk1, Adh7, Rpl35, Sumo3, Popdc3, Emilin1, Adnp, Lgals3bp, Rps8, Plod2, Cd160, Icam4, Cryab, Idh1, Zdhhc16, Zcchc7, Ssr3, Usp5,
Gadd45a, 9630028B13Rik, Kbtbd2, Pxt1, Klf16, Rps12, Eif5a, Serpinh1, Gsto1, Wfs1, Fkbp11, Galnt11, Ifngr1, Phospho1, Dnajb12, Gna11, Sds, Rpl18, Chrd, Ercc1, Kpna6, Vdac3, Tcf25, Qars1, Stk39,
St7l, Rbm4, Grb10, Myh9, Snx13, Zfp41, Dync1li2, Mxra8, Hint1, Ifna1, Arl6ip5, Ppm1g, Cfdp1, Sertad1, Il6st, Armcx2, Lmo2, Rps11, Mrpl53, Hmgn2, Apbb2, Palld, Plekhg3, Gng10, Fkbp9,
Per1, Htatip2, Srpx, Maged1, Acyp2, Lamc1, Eln, Cdr2, Ctsk, Atp6v0b, Med6, Ecsit, Wbp11, Stx12, Evc2, Dlg3, Spr, Clec3b, Aldh1l2, Bud31, Pdk2, Slc7a5, Commd9, Calr, Morc3,
Ndufs2, Rpl10, Srl, Mylk, Cltb, Plcd1, Tbl2, Slc15a3, Rdh5, Mrpl2, Tbc1d15, Arl11, Metap1, Aacs, Il13, Ptdss2, Rhobtb3, Ldb1, Fcf1, Pbxip1, Ddx27, Igfbp5, Rassf5, Tbc1d17, Nedd4l,
Rin3, Adrm1, Psmb5, Armcx3, Rufy1, Stim1, Arf3, Was, Plau, Bcl7a, Egr3, Tpst1, Snapc4, Nudt11, Per2, C8b, Xpa, Fscn1, Adra2a, Eng, Lin54, Sf3b3, Smarcb1, Tuba1b, Popdc1,
Blvrb, Abi3, Ndufa6, Cox15, Socs2, Cog1, Osbpl9, Pkd1, Ctsf, Ttc4, Ctps1, Hint3, Acsl6, Myh8, Camp, Usp7, Tpbg, Plcd3, Icmt, Nadk, Alg5, Cherp, Ssna1, Rpl23a, Zxda
